Gene list: CPC002 HA1E 24H-cyclosporin a-10.0
Species: Homo sapiens
Database: Enrichr library LINCS L1000 Chem Pert
Set type: genes differentially expressed after treatment with a drug or compound
Resource: https://clue.io/

Up-regulated or higher (85):
ITGB1BP1, HTR3A, ENC1, TAF7L, AP2S1, C2CD5, CLASP2, FBXO24, CARD8, DDB2, GNL3L, GYS1, SLC27A3, CCDC177, ITSN1, ACSF2, IL21R, LIG3, ADH5, CNOT4, LOC100499177, DDIT4, MAPRE3, NR1H2, DAG1,
MBD2, BAZ2A, ETAA1, P4HTM, CHRNA2, ZYX, CREB3L1, PCCB, CASC3, NSUN5, ZWILCH, KBTBD2, FRS2, ATN1, STXBP1, PLPBP, ASRGL1, EFNB2, ELP4, KCNQ1, ERAP1, NUP214, AHR, EPS8, NFATC3,
ELAVL2, CFLAR, ELOVL6, HMGXB4, AOX1, SND1-IT1, HTR2C, SOX11, AZGP1P1, HDGFL3, ARG2, NRG1, ASPN, ATP2B2, ARID4B, RBMS1, ARL4A, APOE, ENTPD4, NSUN5P1, NOP14-AS1, ZSCAN16, ZZEF1, DIPK2B, ZSCAN12,
CCL25, LIMCH1, ARPC2, DGCR6L, ZWINT, UBE2C, CALM1, CCHCR1, DYRK2, CNPPD1

Down-regulated or lower (75):
BZW1, RENBP, DKFZP434A062, DIDO1, SMNDC1, CCND2, GET1, PVALB, XK, P4HA2, CLTA, CCL5, TSKU, EHMT1, RMC1, LDAH, ARID5B, BLOC1S1, ARMH3, IL17RC, CLPX, FTSJ1, NR2E3, GTF2H5, CEP85,
DNPH1, AMOT, CBFA2T2, CHRNA4, KIAA0509, DLGAP4, CEP135, DLGAP1, ATP6V1D, YRDC, AP3S2, CDC14B, IL22RA1, CXCR1, NAV2, EIF3M, KLHL23, SLC30A4, ZNF10, CHD7, ACO2, DHRS2, CACNB1, GUCY1A2, ZNF132,
NOTCH1, DMAC2, DNAL4, B4GALT7, ADCY2, ACSL5, PPWD1, HMGCS1, PVR, PDPK1, XBP1, CAPRIN1, ODR4, CSN1S1, DKK3, ETF1, H4C4, CHD8, KNOP1, CIZ1, DDX19A, CALU, ARID1A, CD28, LMX1B
